Organism: Homo sapiens
Source: Enrichr library LINCS L1000 Chem Pert
Set type: genes differentially expressed after treatment with a drug or compound
Resource: https://clue.io/

Up-regulated or higher (101):
ADAMTS1 AGR2 ALDOC ANOS1 ASCL1 ASMTL ATF3 ATP1B1 BACE2 BAMBI BBLN BTG2 C3 C4BPA CCN1 CDKN1A CEBPA CEMIP2 CFB CLU CRISPLD2 DHCR24 DHCR7 DLK1 DNAJB1
EGR1 EGR3 FN1 FOS FOSB FOXO3 FUCA1 GADD45B GEM GPNMB GPX3 GSTA4 GSTM3 H1-2 H2BC12 H2BC12L H2BC5 H2BC7 HERPUD1 HMGCS1 HMOX1 HSPA1A HSPA6 ID2 IDI1
IER3 INSIG1 ITM2A JUNB KIF2C KLF4 LCN2 LGMN LXN MAGEA12 MAGEA3 MAGEA6 MAN1A1 MAP1LC3B MSMO1 MTSS1 NPC2 NPR3 NQO1 NR4A1 NUPR1 PEG10 PER3 PGD PMAIP1
POR PRAME RPS4Y1 RSRP1 SAT1 SC5D SCD SDC2 SELENBP1 SERPINA3 SIK1 SLC19A2 SLC2A3 SLC34A2 SLPI SMARCA1 SQSTM1 SRPX TM7SF2 TMEM47 TOB1 TSC22D3 TUBB2A TUBB6 UCP2
ZFP36

Down-regulated or lower (65):
ADRB2, AIM2, AKAP8, AOC1, AREG, ASPM, ATF1, AURKA, BIRC2, CA12, CA2, CASP1, CCNB1, CENPF, CHD7, CHN1, CSTA, CTSG, CXCL3, DKK1, EFEMP1, EFS, EGFR, ELANE, EREG,
ETS2, EVI2A, F13A1, HCAR3, HEATR1, HMGA2, HOXA10, HOXB7, IL1B, INAVA, JADE2, JMJD6, KCNK1, KEAP1, KIF14, KRT81, KYNU, LAMB3, MAP3K4, MECOM, MME, MRPL15, MYC, NR3C1, NUP62,
PDE4B, PLAC8, POGK, PTGES, RNASE2, RRS1, SERPINB2, SLC5A6, SNRPE, SUV39H1, TMEM176B, TMPRSS3, TRIB3, XIST, ZFP36L2

Set: LJP006 MCF10A 3H-BI-2536-10
